Gene set: LJP008 HEPG2 24H-I-BET151-10
Species: Homo sapiens
Database: Enrichr library LINCS L1000 Chem Pert
Set type: genes differentially expressed after treatment with a drug or compound
Resource: https://clue.io/

Up-regulated or higher (83):
MAFF, JUNB, CCN2, BASP1, TCL1A, LDHB, YPEL5, NR4A3, AKR7A2, EGR3, CD9, MT1E, ASMTL, ODC1, IFI27, PECR, DNAJC6, TACSTD2, PROM1, MEF2C, GLCE, CTBP2, EID1, JAK1, GPRC5A,
CLDN3, NR4A2, PLA2G15, ADAMTS1, HERC5, GULP1, STAT1, CCN1, NNMT, GADD45B, BTG2, PRKAR2B, SERPINB9, NPY1R, DUSP1, ATF3, MAPKAPK2, PSMD4, RND3, PODXL, IER2, IFI44L, NFIB, KRT7, AKAP12,
NEFH, CSRP1, VCL, PHLDA2, SQSTM1, CRABP1, RPS6KA1, TUFT1, PSIP1, SLC25A4, IER3, GALC, ISG15, CD81, IFI6, ABCF3, POLG2, DUSP6, AKIRIN1, FOSB, TSPAN13, ID2, TUBA1A, CYTH1, CALM1,
OAT, PALLD, CCDC92, EGR1, NR4A1, STUB1, H2AC6, TXNRD1

Down-regulated or lower (129):
- APOL3 (apolipoprotein L3)
- ABCC6 (ATP binding cassette subfamily C member 6)
- ZEB1 (zinc finger E-box binding homeobox 1)
- RXRA (retinoid X receptor alpha)
- AHSG (alpha 2-HS glycoprotein)
- S100A4 (S100 calcium binding protein A4)
- UBE2C (ubiquitin conjugating enzyme E2 C)
- COL1A1 (collagen type I alpha 1 chain)
- GPX3 (glutathione peroxidase 3)
- SERPINA1 (serpin family A member 1)
- HOMER3 (homer scaffold protein 3)
- TCTN1 (tectonic family member 1)
- PSMB8 (proteasome 20S subunit beta 8)
- ICAM3 (intercellular adhesion molecule 3)
- SHMT2 (serine hydroxymethyltransferase 2)
- SPRR1A (small proline rich protein 1A)
- PPP2R3C (protein phosphatase 2 regulatory subunit B''gamma)
- ACAT2 (acetyl-CoA acetyltransferase 2)
- AQP1 (aquaporin 1 (Colton blood group))
- DHRS3 (dehydrogenase/reductase 3)
- ITIH2 (inter-alpha-trypsin inhibitor heavy chain 2)
- APOA2 (apolipoprotein A2)
- FYB1 (FYN binding protein 1)
- FABP5 (fatty acid binding protein 5)
- C1R (complement C1r)
- PLPP3 (phospholipid phosphatase 3)
- FCGRT (Fc gamma receptor and transporter)
- CRYZ (crystallin zeta)
- FERMT1 (FERM domain containing kindlin 1)
- KCTD12 (potassium channel tetramerization domain containing 12)
- S100P (S100 calcium binding protein P)
- XBP1 (X-box binding protein 1)
- MAPK13 (mitogen-activated protein kinase 13)
- ASGR2 (asialoglycoprotein receptor 2)
- SPP1 (secreted phosphoprotein 1)
- LSM5 (LSM5 homolog, U6 small nuclear RNA and mRNA degradation associated)
- GUCY1B1 (guanylate cyclase 1 soluble subunit beta 1)
- CEACAM6 (CEA cell adhesion molecule 6)
- AEBP1 (AE binding protein 1)
- HSPB1 (heat shock protein family B (small) member 1)
- NETO2 (neuropilin and tolloid like 2)
- ARPP19 (cAMP regulated phosphoprotein 19)
- SERPINE2 (serpin family E member 2)
- GASK1B (golgi associated kinase 1B)
- NIBAN1 (niban apoptosis regulator 1)
- HCAR3 (hydroxycarboxylic acid receptor 3)
- PLAAT4 (phospholipase A and acyltransferase 4)
- HMOX1 (heme oxygenase 1)
- HOXA5 (homeobox A5)
- SAP30 (Sin3A associated protein 30)
- DHRS2 (dehydrogenase/reductase 2)
- POLE2 (DNA polymerase epsilon 2, accessory subunit)
- MAP4K4 (mitogen-activated protein kinase kinase kinase kinase 4)
- BAD (BCL2 associated agonist of cell death)
- CA12 (carbonic anhydrase 12)
- COL1A2 (collagen type I alpha 2 chain)
- CAMK2N1 (calcium/calmodulin dependent protein kinase II inhibitor 1)
- APOH (apolipoprotein H)
- TFPI2 (tissue factor pathway inhibitor 2)
- SLC2A10 (solute carrier family 2 member 10)
- CPE (carboxypeptidase E)
- SLC27A2 (solute carrier family 27 member 2)
- RGCC (regulator of cell cycle)
- CTSH (cathepsin H)
- FGG (fibrinogen gamma chain)
- SLC16A3 (solute carrier family 16 member 3)
- ANPEP (alanyl aminopeptidase, membrane)
- HMGCS1 (3-hydroxy-3-methylglutaryl-CoA synthase 1)
- TTR (transthyretin)
- STAB1 (stabilin 1)
- SCD (stearoyl-CoA desaturase)
- COL4A2 (collagen type IV alpha 2 chain)
- GLUL (glutamate-ammonia ligase)
- CEBPA (CCAAT enhancer binding protein alpha)
- AK4 (adenylate kinase 4)
- COL6A1 (collagen type VI alpha 1 chain)
- SPINK1 (serine peptidase inhibitor Kazal type 1)
- PTPN7 (protein tyrosine phosphatase non-receptor type 7)
- CD24 (CD24 molecule)
- GPR88 (G protein-coupled receptor 88)
- TPSAB1 (tryptase alpha/beta 1)
- GPC3 (glypican 3)
- CALB1 (calbindin 1)
- FCER1A (Fc epsilon receptor Ia)
- COL4A1 (collagen type IV alpha 1 chain)
- CDH6 (cadherin 6)
- CALML3 (calmodulin like 3)
- IFRD2 (interferon related developmental regulator 2)
- NID1 (nidogen 1)
- CSTA (cystatin A)
- IL1R2 (interleukin 1 receptor type 2)
- COMT (catechol-O-methyltransferase)
- MTA1 (metastasis associated 1)
- CLEC5A (C-type lectin domain containing 5A)
- CD1B (CD1b molecule)
- WNT5A (Wnt family member 5A)
- CEACAM1 (CEA cell adhesion molecule 1)
- CD1E (CD1e molecule)
- VEGFA (vascular endothelial growth factor A)
- CA9 (carbonic anhydrase 9)
- CYP3A5 (cytochrome P450 family 3 subfamily A member 5)
- EXOSC4 (exosome component 4)
- LYZ (lysozyme)
- SHB (SH2 domain containing adaptor protein B)
- C5 (complement C5)
- COL15A1 (collagen type XV alpha 1 chain)
- RBPMS (RNA binding protein, mRNA processing factor)
- FGFBP1 (fibroblast growth factor binding protein 1)
- DEFB1 (defensin beta 1)
- SERPINF1 (serpin family F member 1)
- DLK1 (delta like non-canonical Notch ligand 1)
- NOD2 (nucleotide binding oligomerization domain containing 2)
- RAD23B (RAD23 nucleotide excision repair protein B)
- TF (transferrin)
- SERPINH1 (serpin family H member 1)
- RARRES2 (retinoic acid receptor responder 2)
- F5 (coagulation factor V)
- APOB (apolipoprotein B)
- EGLN3 (egl-9 family hypoxia inducible factor 3)
- CD99 (CD99 molecule (Xg blood group))
- VCAN (versican)
- MGAM (maltase-glucoamylase)
- IGFBP4 (insulin like growth factor binding protein 4)
- LAMB1 (laminin subunit beta 1)
- FGFR3 (fibroblast growth factor receptor 3)
- HMGCS2 (3-hydroxy-3-methylglutaryl-CoA synthase 2)
- CPA3 (carboxypeptidase A3)
- CCND2 (cyclin D2)
- FSCN1 (fascin actin-bundling protein 1)
